Vortioxetine_A-172
Homo sapiens, Harmonizome dataset Tahoe Therapeutics Tahoe 100M Perturbation Atlas

Vortioxetine perturbation in A-172 cell line (Tahoe Therapeutics)

Set type: drug perturbation
Association: gene-drug perturbation associations by differential expression of gene following drug perturbation
Measurement: gene expression by RNA-seq

Increased expression (100):
- SUCNR1 (succinate receptor 1)
- ADAMTS6 (ADAM metallopeptidase with thrombospondin type 1 motif 6)
- POTEF (POTE ankyrin domain family member F)
- LOC112694756 (uncharaterized LOC112694756)
- CDH13 (cadherin 13)
- PDE4D (phosphodiesterase 4D)
- TNFAIP2 (TNF alpha induced protein 2)
- APP (amyloid beta precursor protein)
- ARL15 (ARF like GTPase 15)
- COL1A2 (collagen type I alpha 2 chain)
- IL1RAPL1 (interleukin 1 receptor accessory protein like 1)
- ITPRID2 (ITPR interacting domain containing 2)
- COL3A1 (collagen type III alpha 1 chain)
- FADS2 (fatty acid desaturase 2)
- SCD (stearoyl-CoA desaturase)
- TPM4 (tropomyosin 4)
- TIMP2 (TIMP metallopeptidase inhibitor 2)
- DKK1 (dickkopf Wnt signaling pathway inhibitor 1)
- FRMD5 (FERM domain containing 5)
- PHLDA1 (pleckstrin homology like domain family A member 1)
- MBNL2 (muscleblind like splicing regulator 2)
- SRRM2 (serine/arginine repetitive matrix 2)
- CHD3 (chromodomain helicase DNA binding protein 3)
- GOLGA2 (golgin A2)
- CDC42SE1 (CDC42 small effector 1)
- TPM1 (tropomyosin 1)
- RABGEF1 (RAB guanine nucleotide exchange factor 1)
- SON (SON DNA and RNA binding protein)
- FBN1 (fibrillin 1)
- LINGO2 (leucine rich repeat and Ig domain containing 2)
- IARS1 (isoleucyl-tRNA synthetase 1)
- DENND2B (DENN domain containing 2B)
- MRPS6 (mitochondrial ribosomal protein S6)
- SOD2 (superoxide dismutase 2)
- YWHAG (tyrosine 3-monooxygenase/tryptophan 5-monooxygenase activation protein gamma)
- MAML2 (mastermind like transcriptional coactivator 2)
- SORBS2 (sorbin and SH3 domain containing 2)
- BIRC6 (baculoviral IAP repeat containing 6)
- PRPF6 (pre-mRNA processing factor 6)
- PTPRK (protein tyrosine phosphatase receptor type K)
- ITPR1 (inositol 1,4,5-trisphosphate receptor type 1)
- DDX5 (DEAD-box helicase 5)
- COL6A2 (collagen type VI alpha 2 chain)
- SET (SET nuclear proto-oncogene)
- ITPR3 (inositol 1,4,5-trisphosphate receptor type 3)
- SEC16A (SEC16 homolog A, endoplasmic reticulum export factor)
- KRT18 (keratin 18)
- ACTN1 (actinin alpha 1)
- TAF7 (TATA-box binding protein associated factor 7)
- EEF2 (eukaryotic translation elongation factor 2)
- H1-4 (H1.4 linker histone, cluster member)
- TOX (thymocyte selection associated high mobility group box)
- CACNA2D3 (calcium voltage-gated channel auxiliary subunit alpha2delta 3)
- RASAL2 (RAS protein activator like 2)
- MBNL1 (muscleblind like splicing regulator 1)
- ARHGDIA (Rho GDP dissociation inhibitor alpha)
- INPPL1 (inositol polyphosphate phosphatase like 1)
- ALCAM (activated leukocyte cell adhesion molecule)
- ZCCHC7 (zinc finger CCHC-type containing 7)
- DOCK9 (dedicator of cytokinesis 9)
- NUMA1 (nuclear mitotic apparatus protein 1)
- RPL3 (ribosomal protein L3)
- NCOR2 (nuclear receptor corepressor 2)
- EIF4G1 (eukaryotic translation initiation factor 4 gamma 1)
- CDK14 (cyclin dependent kinase 14)
- SLIT2 (slit guidance ligand 2)
- IGFBP5 (insulin like growth factor binding protein 5)
- ARHGEF1 (Rho guanine nucleotide exchange factor 1)
- DIRAS3 (DIRAS family GTPase 3)
- TRAPPC10 (trafficking protein particle complex subunit 10)
- VMP1 (vacuole membrane protein 1)
- MXRA5 (matrix remodeling associated 5)
- HSP90AB1 (heat shock protein 90 alpha family class B member 1)
- GPR176 (G protein-coupled receptor 176)
- ANKRD1 (ankyrin repeat domain 1)
- DNM2 (dynamin 2)
- IGFN1 (immunoglobulin like and fibronectin type III domain containing 1)
- TAS2R14 (taste 2 receptor member 14)
- RPL4 (ribosomal protein L4)
- MYH9 (myosin heavy chain 9)
- ODAD2 (outer dynein arm docking complex subunit 2)
- KCNQ5 (potassium voltage-gated channel subfamily Q member 5)
- PTPRG (protein tyrosine phosphatase receptor type G)
- NR3C2 (nuclear receptor subfamily 3 group C member 2)
- ADAM32 (ADAM metallopeptidase domain 32)
- RNF169 (ring finger protein 169)
- FTH1 (ferritin heavy chain 1)
- SLC7A11 (solute carrier family 7 member 11)
- MBOAT7 (membrane bound acylglycerophosphatidylinositol O-acyltransferase MBOAT7)
- EP400 (E1A binding protein p400)
- TMSB4X (thymosin beta 4 X-linked)
- DDX1 (DEAD-box helicase 1)
- PLEKHB2 (pleckstrin homology domain containing B2)
- GOLGA3 (golgin A3)
- SIK2 (salt inducible kinase 2)
- SKIL (SKI like proto-oncogene)
- LAMC2 (laminin subunit gamma 2)
- FBXL17 (F-box and leucine rich repeat protein 17)
- KPNA1 (karyopherin subunit alpha 1)
- TMEM154 (transmembrane protein 154)

Decreased expression (100):
GAPDH, AKAP12, HSPA5, NDRG1, HSP90B1, TMSB10, MT2A, IFIT3, TRIO, ELL2, DCBLD2, RSAD2, FNDC3B, B2M, S100A10, PLOD2, FLNB, CANX, STAT1, KCNMA1, SH3BP5, CD44, MYOF, P4HA1, LOXL2,
OGA, IFIT2, P4HB, LOX, TEAD1, VIM, SPAG9, DLG1, ANKRD11, ABCA1, IFITM3, WSB1, KLF7, CSTB, IFIH1, ZC3HAV1, NAV2, CALR, FAM107B, SBF2, MDM2, RTN4, HIP1, HILPDA, SQSTM1,
PARP14, OPTN, ZNF292, H2AC6, PLAT, MARCKS, ERO1A, XPO1, ADM, UGCG, MAP4, TAOK1, IQGAP1, ESYT2, MLLT10, IRF2BP2, RNF19A, MB21D2, AKT3, ANXA2, SEPTIN9, TNFRSF10B, RPL28, SP100, S100A6,
MXI1, UBC, PLEKHA2, SPTBN1, IGF2BP3, HELZ, RAI1, PLAUR, STC1, CD99, TTC3, BNIP3L, DCAF6, ABCC4, LRRFIP1, KDM3A, GNB4, P4HA2, TANC2, SLC22A23, ERRFI1, PTMA, NR3C1, LDHA, SEPTIN2
